Organism: Homo sapiens
Source: Enrichr library LINCS L1000 Chem Pert
Set type: genes differentially expressed after treatment with a drug or compound
Resource: https://clue.io/

Up-regulated or higher (40):
- DPT (dermatopontin)
- DERA (deoxyribose-phosphate aldolase)
- WSB2 (WD repeat and SOCS box containing 2)
- GYS1 (glycogen synthase 1)
- ADD3 (adducin 3)
- CFH (complement factor H)
- CBLL1 (Cbl proto-oncogene like 1)
- CA5BP1 (carbonic anhydrase 5B pseudogene 1)
- ASRGL1 (asparaginase and isoaspartyl peptidase 1)
- SLC27A3 (solute carrier family 27 member 3)
- CCL25 (C-C motif chemokine ligand 25)
- PPIA (peptidylprolyl isomerase A)
- HLA-DRA (major histocompatibility complex, class II, DR alpha)
- ALDH3A2 (aldehyde dehydrogenase 3 family member A2)
- HIGD2A (HIG1 hypoxia inducible domain family member 2A)
- ZWINT (ZW10 interacting kinetochore protein)
- TRIM13 (tripartite motif containing 13)
- PPP2R5D (protein phosphatase 2 regulatory subunit B'delta)
- TMEM230 (transmembrane protein 230)
- ADARB1 (adenosine deaminase RNA specific B1)
- APOE (apolipoprotein E)
- ADH5 (alcohol dehydrogenase 5 (class III), chi polypeptide)
- CEP76 (centrosomal protein 76)
- CEP83 (centrosomal protein 83)
- ITGA7 (integrin subunit alpha 7)
- PROS1 (protein S)
- HTR3A (5-hydroxytryptamine receptor 3A)
- C2CD5 (C2 calcium dependent domain containing 5)
- DNMT3L (DNA methyltransferase 3 like)
- LINC03124 (long independently transcribed non-coding RNA 3124)
- BAZ2A (bromodomain adjacent to zinc finger domain 2A)
- EDA2R (ectodysplasin A2 receptor)
- IMPDH1 (inosine monophosphate dehydrogenase 1)
- DDX31 (DEAD-box helicase 31)
- CDKN2A (cyclin dependent kinase inhibitor 2A)
- CALCRL (calcitonin receptor like receptor)
- SNCA (synuclein alpha)
- AKR1C2 (aldo-keto reductase family 1 member C2)
- HIGD1B (HIG1 hypoxia inducible domain family member 1B)
- WNT7A (Wnt family member 7A)

Down-regulated or lower (24):
APOOL, ARL1, ASGR1, ASGR2, C6orf62, CAPRIN1, CRYGC, DAXX, DEGS1, DENR, DFFB, EED, EGFR, FEZ2, FLJ11292, IL1R1, JMJD6, NET1, NRSN2, NRTN, PLEKHH3, STAT5B, TIMM17B, TUBB6

Set: CPC012 MCF7 24H-BRD-K00486725-10.0
